Gene set: Sf3B1 Molecules Spliceosome Rh18 GSE102539 1
Species: Homo sapiens
Database: Enrichr library RNAseq Automatic GEO Signatures Human
Study: GSE102539
Set type: genes differentially expressed between conditions of a GEO RNA-seq study

Up-regulated or higher (250):
ABL2, ACBD3, ACIN1, AHDC1, AMIGO2, ANKLE2, ANKRD40, ARHGAP31, ARID5B, ARSJ, ATP6V1C2, ATXN7L3B, B4GALT5, BCL2L1, BCL9L, BCLAF1, BDNF, BGN, BICRA, BRD4, BRF2, BRIX1, BTBD10, CAB39, CBLL1,
CBX8, CCNT1, CCNT2, CD59, CHD1, CHPF2, CITED2, CLK1, CNOT4, COL6A3, CPEB1, CTCF, CWC22, DACT1, DDIT3, DDX47, DLC1, DNAJA2, DNAJB9, DNAJC27, DNAJC3, DYRK1A, E2F3, E2F6, E2F7,
EIF2AK3, EIF3A, ELK3, ELL2, EP300, EPHA2, EPM2AIP1, ETS1, ETV3, EXT1, F2R, F2RL2, FAM133B, FAS, FEM1A, FGF2, FHIP2A, FHL2, FIZ1, FLRT2, FLT1, FLVCR1, FN1, FNBP4, FOSL1,
FOSL2, FRMD6, FRS2, FZD8, GADD45A, GDF15, GJA1, GPATCH8, GREM1, HAPSTR1, HERPUD1, HSPA5, HTRA1, IFT70A, IL7R, INHBA, INO80D, JCAD, KITLG, KLF2, KLF6, KLF7, KMT5B, KRT8P39, LARP4B,
LIN7C, LRIG2, LRIG3, MARCHF4, MBD5, MBNL2, MDM2, MED13L, METTL16, MEX3B, MIDN, MIEF1, MIS12, MPHOSPH10, MSMO1, MTRNR2L1, MTRNR2L12, MTRNR2L6, MTRNR2L8, NAA16, NABP1, NEDD9, NFAT5, NFE2L2, NFYA,
NR3C1, PAG1, PCBP1, PCDH18, PCDHB9, PELO, PHF23, PPIG, PPIL4, PPP1R37, PPP4R3A, PRP4K, PRPF18, PRPF3, PRPF38B, PRPF39, PSMD12, PTP4A1, PTX3, PURB, RAE1, RBAK, RBM25, RBM26, RBM39,
RBPJ, RC3H1, RCAN1, REPIN1, RFX7, RGL1, RHOB, RIN2, RIOK2, RLIM, RND3, RNF169, RP11-157G21.2, RP11-611O2.3, RP3-468K18.6, RPL9, SAT1, SCAF8, SCG2, SDE2, SELPLG, SERPINB2, SERPINE1, SERPINE2, SETD1A,
SETD1B, SF3B1, SH3BP5L, SH3RF1, SKIL, SLC30A1, SMCR8, SMN1, SMNDC1, SNAI2, SNX22, SON, SOX4, SPTY2D1, SRRM1, STK17A, STK17B, TAF1D, TENT5A, TGFBI, TGFBR2, THUMPD3, TIGAR, TLE4, TMED7,
TMEM185B, TMEM200A, TOR1AIP2, TP53INP1, TSPYL4, TSSC4, UBOX5, UBQLN2, UGCG, UGDH, USPL1, UTP15, UTP23, UTP3, XBP1, ZC3H11A, ZFAND5, ZFP28, ZFP30, ZMAT3, ZMPSTE24, ZNF136, ZNF184, ZNF200, ZNF24,
ZNF264, ZNF275, ZNF281, ZNF282, ZNF3, ZNF304, ZNF343, ZNF394, ZNF408, ZNF410, ZNF426, ZNF436, ZNF462, ZNF526, ZNF548, ZNF557, ZNF561, ZNF669, ZNF677, ZNF699, ZNF7, ZNF746, ZNF776, ZSWIM6, ZZZ3

Down-regulated or lower (250):
AC011043.1, ACSS1, ADAM12, ADCY6, ADORA1, AFG3L2, AGK, AJUBA, AL589743.1, ANAPC7, APPL2, ARFGAP2, ARHGEF1, ARHGEF40, ARL6IP1, ARMC6, ASF1B, ASH2L, ASPM, ATF5, AXL, BCL2L2, BET1L, BLCAP, BOK,
BRCA1, BUB1B, CAD, CAMKK2, CCDC14, CCNB2, CCT2, CDC20, CDC23, CDC25B, CDC42BPB, CDC45, CDC6, CDCA7, CDCA7L, CDCA8, CDH15, CENPI, CENPK, CENPU, CEP55, CHAF1A, CIAO1, CIRBP, CIT,
CLDN11, CLIP2, CMTR1, COG4, CPT1A, CRMP1, CTDSP1, CYBC1, DENND2A, DIAPH1, DIP2A, DROSHA, DSCC1, DSN1, DUXAP9, DVL2, DZIP3, ECPAS, EGR1, EHD2, EPB41L5, ESPL1, EZH2, FADS1, FAM114A1,
FANCD2, FASTK, FOS, GGCT, GIT2, GLE1, GNB4, GSG1, HMMR, HMOX2, HNRNPU, HNRNPUL2, IGFBP5, IGFN1, IQGAP3, KANK2, KAT14, KDM1A, KIF20A, KIF2C, KIF4A, KIFC1, KLHDC2, KLHDC3, KLHL22,
KNTC1, LFNG, LIMK1, LMNB2, LSS, M6PR, MAD1L1, MANBAL, MCAM, MCM2, MCM3, MCM4, MCM5, MCM6, MCM7, MCM8, MED29, METTL3, MICAL3, MKNK2, MRPS26, MSH2, MYO18A, MYO18B, MYO19,
NAE1, NAP1L4, NCAPD2, NCAPG, NCAPH, NDC80, NDST1, NES, NINL, NT5DC1, NUP133, NUSAP1, OBSCN, OBSL1, OGDH, ORC3, PACSIN3, PAQR4, PARN, PARP4, PBK, PCED1A, PCNA, PDCD6, PDE1C,
PDGFRB, PEX1, PKD1, PKMYT1, PLCB3, PLCB4, PLEKHA8, PLEKHJ1, PLXNA1, PMP22, PMS1, POLA2, POLR2A, PPFIA4, PPIL2, PPM1F, PPM1G, PRC1, PRKCI, PSD3, PSMD3, PSME3, PTDSS1, PUS7, R3HDM4,
RAB15, RACGAP1, RANGAP1, RASSF4, RCC1L, RDH11, RFC4, RFXANK, RHNO1, RIMS3, RTL10, RUSF1, RYR1, SAMD5, SCMH1, SEMA6C, SENP3, SH3PXD2A, SH3RF3, SHD, SKP2, SLC35A4, SLC35H1, SLC39A7, SLC48A1,
SLC7A5, SMARCA4, SMC4, SMC6, SMG6, SNX1, SNX8, SPC24, SPTAN1, SRPK1, STX16, SUN2, SV2A, SYNE3, TBC1D16, TBC1D31, TECPR2, THOP1, TNNT2, TNRC18, TOP2A, TPD52L2, TRAPPC4, TRIM25, TRIM72,
TRIOBP, TRIP6, TSG101, TTYH2, UBA2, UBE2G2, UBE2Q2, UBE2Z, UBE4B, UBQLN4, UHRF1, UNC50, UNG, USP11, VAC14, VASH1, VAT1L, WDR70, WNK1, WSCD1, XRCC1, YEATS4, ZCCHC24, ZMYM3, ZWINT
